Gene list: BRD-K48629186
Species: Homo sapiens
Database: Harmonizome dataset LINCS L1000 CMAP Chemical Perturbation Consensus Signatures
Set type: small molecule perturbation
Association: gene-small molecule associations by differential expression of gene following small molecule perturbation
Measurement: gene expression by L1000 assay

Increased expression (169):
EGR1, MAP7D1, NOP56, NF2, GEMIN4, S100A3, LBR, IER3, THOP1, GAS2L1, AEN, POP1, TMEM158, TMEM177, CNP, LIMK2, RAB11FIP5, PMEPA1, EPHA2, CLDN11, HPS6, ZNF185, CTPS1, APOBR, SLC19A1,
CAVIN1, IDH3B, MCM7, DUSP7, CA6, PIWIL2, ZYX, TNFRSF12A, F2RL1, PDE9A, ACR, SOSTDC1, TICAM1, JPT2, RNF126, TRAPPC14, PDLIM7, SFN, PWP2, ADAM11, SACS, SLC25A22, CLCN2, ACTN1, BAZ1A,
TRMT2A, SMTN, SLC6A8, CLUH, B3GAT1, TWNK, TMEM121, DDRGK1, GPR161, ASIC2, CEP68, ANGPTL4, CCR3, TPM1, CCND3, TNFRSF1A, SLC25A10, PRKAR1B, AKAP12, PITX3, TSC22D4, PA2G4, KRI1, BTG2, BAIAP2,
CARD10, EFHD2, TPI1, ATP1B1, EDN1, GJC1, CDCP1, MCAT, KCND3, WNT7A, DEGS1, PFKP, KLF10, CAMKV, MAP2K3, KRT8, JAG2, SLC4A3, ARL4C, DNMT3L, ZBED1, TUBB4B, GPR4, WDR4, MEGF6,
SNAPC4, FTSJ3, REEP2, EFNA4, URB2, CCNE1, ZNF629, POLE, CACNA1I, GPC1, ITGA3, MAT2A, THAP4, PLIN3, C1orf216, PACSIN3, PPIF, CIC, DKK4, PYCR3, MAP2K4, IMPDH1, NHLH1, ATP5F1D, FJX1,
SECTM1, MEIS2, MRPL28, BOP1, FOSL1, NFRKB, GDPD5, LETM1, NCAPD3, CDKN1A, CAMK1G, PPP2R2D, ERICH1, HK1, SCRIB, POLM, ACTN4, MSL1, POMGNT1, KCNJ6, EIF4ENIF1, SCO2, PITPNA, FBXL18, EDN2,
BYSL, ZNF696, CCL2, PRF1, SRRT, FASTKD4, CEND1, PHLDA3, JPT1, VARS1, PES1, FAAP100, IL18BP, NAA80, XRCC5, ZNF324B, SEMA6B, HMOX2, GALE

Decreased expression (217):
PCK2 DDIT4 PSAT1 ASNS NUPR1 NUCB2 PHGDH XBP1 XPOT TSC22D3 SEL1L AARS1 SSR2 LGALS8 HAX1 EIF4EBP1 CARS1 HERPUD1 PDIA4 SLC1A4 DNAJC10 SLC35B1 HSPA13 SLC16A7 NFIL3
AZI2 SEL1L3 SHMT2 YARS1 TRIB3 ABITRAM ASCC1 DCTN4 INHBE SRPRB MANF DNAJC3 HIKESHI CEBPG DERL2 SSR1 TOM1L1 LY96 SARS1 C1orf50 DNAJB9 AKTIP PRRC1 HYOU1 IRAK4
ERP44 IL6ST ALDH6A1 VIPAS39 RPL35A HSPA5 RAD17 HBP1 RPL15 ARHGEF2 SLC7A11 LMAN1 GALK2 PROS1 IFT20 EIF2S2 SLC7A2 UFL1 LAMTOR3 EDEM3 ANKRD49 ERO1B CLEC2B ARMCX3 HADHB
ARL1 CRELD2 EVI2A TMED2 TMEM59 BET1 RAB13 FPGT IBTK LAX1 GOLGA5 EAF2 NUDT21 COPB1 SPINK1 CDK2AP2 GFPT1 CLCN3 ISCU GOT1 SERP1 C5 RAB28 GLT8D1 SSX1
HSP90B1 EIF1B SLC3A2 PSPH TXNDC15 CNTRL WAC HNMT INPP5B ZNF253 ATG12 CHAC1 MBNL2 PRKAB1 FICD SCFD1 SRP14 MBD4 TMEM39A RPL26 CEP162 MARS1 CTH ZNF345 PJA2
GK3 PDIA6 TMED5 KLHL24 EIF2AK3 RPL11 WARS1 TMEM258 AHR OGT COMMD8 ENPP4 FTL CXCL13 SAMSN1 RFC1 GOLPH3L RGS1 NDUFS4 GHITM RSL24D1 TMEM50B DCAF17 GARS1 YIF1A
WDR33 TMEM267 MTHFD2 ATF6 PREPL THAP9-AS1 ARL8B DGKE UFSP2 MTSS1 RPL22 USP16 SYF2 AGA UNC13B SPCS3 LETMD1 NIBAN1 MBIP MOSPD2 ARMCX5 PRKAG1 PIK3IP1 PNRC1 MON1B
CTAGE9 YPEL5 EIF1 RPL34 ZCCHC8 TOX COX7A2L TXNIP SLC33A1 RPS20 UBE2V1 SIGLEC6 MED13L SLC39A9 POLR2G RHOQ BRAF GDAP2 ADRA2A BCKDHA ADPRM SLC30A5 SEC24D BDH1 ZFAND1
SEC63 RTCA CRELD1 ANKHD1 TMEM97 DNASE2 PTGFR MTMR4 CYP20A1 DDX50 ALDH2 PLEKHF2 HFE VAMP4 SLC11A2 MOCOS CYTIP
